Organism: Rattus norvegicus
Source: Enrichr library DrugMatrix
Set type: genes differentially expressed in rat or human cells and tissues after a compound
Resource: https://ntp.niehs.nih.gov/drugmatrix/

Up-regulated or higher (291):
Atp5f1a Cycs Fkbp5 Ubqln1 Rheb Creg1 Gsr Csde1 Apoe Snw1 Chpt1 Gnmt Rpl32 Arg1 C5h1orf50 Sar1b Hnrnpk Auh Tspan31 Itih3 Alas1 Taldo1 P4hb Cyp1a2 Mdh1
Ivd Psmd3 Marchf6 Cyp51 Ipo7 Stradb Pttg1ip Bsg Rad23b Ca5a Tat Hcfc1r1 Kgd4 Timm23 Timm8a1 As3mt Sdf2l1 Slc2a5 Lamtor2 Pex11a Psmd9 Higd2a Cmbl Tfrc Ssna1
Tmem14c Arf4 Akr1c14 Tprg1l Akr1d1 Stard10 Rab5if Acss2 Tpt1 Ak3 Cd14 Ahcy Atp5mc1 Slc37a4 Mfsd2a Kdelr2 Sds Npc2 Cmpk1 Rps3a Sult2a1 Rps20 Hsd17b12 Tmem205 Hspa8
Insig2 Degs1 Pgam1 Osbpl9 Upb1 Tmem9b Adhfe1 Pnpla2 Pbld1 Sult1b1 Rps8 Ubl3 Ppif Dpyd Pold4 Tmem97 Sult1a1 Hmgn1 Farsb Ehd1 Ddx27 Ebpl Emc3 Sephs2 Uqcrh
Nqo1 Dmgdh Tmed2 Orm1 Mtss1 Hprt1 Nek7 Ethe1 Psma1 Ndufs7 Hspe1 Smim14 Rnf139 Cd302 Vdac3 Cisd1 Hacl1 A2m Cpt2 Cyb5a Gamt Zfp354a Trappc6a Gsta3 Acox2
Mrpl43 Cert1 UGT1A6 Prkar2a Mrpl18 Ndufs2 Rcl1 Serpind1 Gys2 Rpl6 Retreg1 Prxl2b Bri3 RGD1565157 Esd Psmb3 Herpud1 Cyp3a9 Manf Decr1 Acaca Tbca Bckdhb Mtch2 Ndufa5
Slc2a2 Enpp3 Pck1 Psma2 Psma6 Gdi2 Commd5 Cp Rab11a Ece1 Mtx2 Bkgd Prdx1 Bpnt1 Hsd17b6 Dnaja2 Nupr1 Isyna1 Idi1 Cyp7a1 Lrp11 Ndufv2 Pfkfb1 Bnip3l LOC679725
C5l1 Mal2 G3bp2 Eif2s2 Mrpl53 Serpina3n Gchfr Ppcs Prelid1 Hspb8 Rdh16 Dhdds Ndufb11 Pemt Psmb2 Agpat2 Fmo5 Adtrp Lcat Manba G6pc1 Tsku G0s2 Sec11c Ftcd
Tars1 Acly Nme2 Pcbp1 Glyatl2 Abcb11 Reep6 Park7 Btf3 Acsl4 Tm4sf4 Smpd1 Nrbp2 Atp6v1f Nme1 Ndufb8 Etf1 Churc1 Cept1 Mrps25 Cyp8b1 Tmem38b Atp5f1d Gabarap Fmo3
Uox Acp2 Klf15 Dcn Ube2g2 Sdhd Cideb Ppa1 Adamtsl4 Src Grpel1 Stap2 Fetub Nipsnap1 Scp2 Cdo1 Psmc1 Cyp1a1 Fabp2 Cltc Micos10 Slc45a3 Cox7a2l Tnfaip1 Pcca
Mcee Ppp1r3c Vmp1 Atp6v1h Chchd3 Cyp3a23-3a1 Immt Os9 Atp5pb Itih4 HSD3B Cyp3a18 Prodh1 Fbxo9 Mat1a Ak2 Ppp2ca Gc Pxmp2 Cops9 Amfr Icam1 Cyp2c22 Cyb5b Urah
Bzw1 Apoa1 Ndufb7 Enc1 Pon2 Dgat2 Gnb1 Tgoln2 Proc Sc5d Ndufb5 Oas1k Nr1i2 Exosc5 Hmgcs1 Myo1b

Down-regulated or lower (309):
Mrps7, Slc19a2, Plg, Pecr, H1f0, Akr7a3, Ltap1, Cyp2c6, Id3, Rarres2, Ier2, Ddc, Apoa5, Txn1, Rai14, Pmpca, Inhbe, Ghdc, Alas2, Tram1, Cldn3, Nptxr, LOC100125365, Sccpdh, Mpc1,
Mtarc2, Rps19, Cpn1, Klkb1, RGD1564906, Gstm1, Apoc1, Dnpep, Napa, Vtn, Otc, Clec4f, Asic3, Abcc2, Mrps5, Id2, Popdc2, Gusb, C3, SULT1C1, Acsl1, Ces1c, Myh9, Rbp1, Selenof,
LOC100910973, Slc39a8, Amacr, Plrg1, C13h1orf115, Cd74, Hp, Ibsp, Slc22a7, Pts, Swi5, Dpp4, Dnase1l3, Mif, Tsc22d1, Cyp2a2, Gucy1b2, Fahd2a, Hsd17b2, Rps17, Pklr, Cyp2c11, Prph, Kcna2, Cpa1,
Alad, Asgr2, Rps6, Pccb, Naxd, Macrod1, St3gal6, Nrep, Dpys, Srsf11, Baat, Sdc2, Tst, Spp2, Stmn1, Cpq, Abcc6, Cth, Psme1, C4bpb, Fth1, Sqor, Pdia5, Glul, Mrpl28,
Sparc, Cela1, Ang, Mogs, Tagln2, Rbis, Rnase4, Gsta2, Aox1, Tgm2, Map2k5, Tmem176a, Slc22a18, Kif2c, Atp6ap2, Khk, Cyp2f4, Serpina3m, Pon1, Hacd2, Pgrmc1, Nedd8, Cxcl12, Vps51, Erlin1,
Aldh3a2, Ldhal1, RGD1561181, Dapk1, Alb, Fgb, Arap1, Mpst, Fads1, Mpp1, Abi1, Wfdc2, Fabp7, Notch2, Adh1c, Cope, Stat2, Tsen34, Azgp1, Ehhadh, Xpo7, Canx, Phb2, Zfp36l1, Nt5e,
Znrf1, Adipor2, Lman1, Il1rap, S100a16, Sdhb, Psmb10, Atp5mc3, Sult1e1, Cyp4f6, Kat2b, Avpr1a, Enpp1, Rpsa, Gclm, Tmpo, Laptm4b, Col18a1, Rida, Snx5, Isca2, Tln2, Nfe2l2, Fabp1, Ugp2,
Hmga2, Maob, Itm2c, Aif1, Acadm, Slpi, Slc38a3, Slc22a1, Plaat3, Flna, Dio1, Slc25a25, Cfi, Cyp2e1, Apoa2, Papss2, Srd5a1, Glod5, Tollip, C1qa, Adra2b, Mrpl9, Csrp1, Prkd3, Acadl,
Dnajc15, Rps15, Aadac, Sod1, Ctsf, Acaa2, Acox1, Carhsp1, Atp5mc2, Acads, Osgin1, Lipc, Katnbl1, Atf3, Tmcc2, Perp, Ccl6, Cyp17a1, Prdx4, Stac3, Hspa5, Gstt3, Cavin3, Gdf15, Ctsc,
Tubb4b, Tbce, Hao2, Plpp3, Echs1, Ca3, Gbe1, Ap2m1, Rpl29, Stmp1, Rpl10, Serpini2, Comt, Fmo1, Gne, Anxa1, Psme2, Ugt2b15, Slc10a1, Ephx1, Gk, Psmb4, Enpp2, Slco2b1, Capn15,
Abca8a, S100a9, Btg2, Rpl10a, Mgst1, RT1-Da, Prodh2, Tmbim6, Abhd2, Nipsnap3a, Fbxw5, Shmt2, Ptgr1, Fads2, Pah, Rbm8a, Egfr, Pdia3, Prg2, Akr1a1, Tmed7, Eef1b2, Serpina10, Asgr1, Serping1,
Retsat, Gstp1, Serpina3c, Slc25a30, Pitpnb, Reln, Urod, Plcg1, C9, Grhpr, Tpsb2, Gjb1, Tyrobp, Acad8, Cxcl9, Dcxr, Slc7a9, Csad, Hrg, Mbl1, Apcs, Echdc2, Crot, Mgat4b, Acaa1b,
Rack1, Hal, Tacr1, Cops4, Rpl39, Cpb2, Fcna, Pigr, Ccdc80

Set: Ketoconazole-114 mg/kg in Corn Oil-Rat-Liver-5d
